# ZNF280B

Organism: Homo sapiens
Source: Harmonizome dataset LINCS L1000 CMAP CRISPR Knockout Consensus Signatures
Set type: gene perturbation
Association: gene-gene associations by differential expression of gene A following perturbation of gene B
Measurement: gene expression by L1000 assay

zinc finger protein 280B. The protein encoded by this gene is a transcription factor that upregulates expression of MDM2, which negatively regulates p53 expression. This gene is highly expressed in prostate cancer cells, which leads to a reduction in p53 levels and an increase in growth of the cancer cells. Several transcript variants have been found for this gene, but only one of them is protein-coding. [provided by RefSeq, Jan 2015] (NCBI Entrez Gene Database, 140883)

Increased expression (249):
GLOD4 DNMT3A GNAS CD200 GAPDH PRAME S100A8 CD40 SYNGR3 FGG MAGEA3 DEFA4 VCAN RORA NEFH TYRP1 PENK CCND2 ELANE CEACAM8 MPO GRIA2 TIMP1 GSTA1 PSD3
UGT2B28 FADS1 TPD52L1 MAGEA4 ALDH1A2 TSPYL5 PDE8B PCP4 CNN3 FKBP14 MRPS16 LTF CSRP3 SOX11 PBX1 DNAJA3 GAD1 BCHE CXCL6 EMX2 NDN FOXG1 F2R DLST AKAP7
MS4A3 NTS SCGB2A2 CDH13 BMP7 TIMM9 MT1M TMSB15A GPR19 CSAD PLBD1 NRXN3 CHI3L1 S100P FGB DCHS1 MLF1 CLEC11A GINS1 B4GALT6 ALOX5 SMC1A CCDC88A GGH ZNF281
ARID4A BASP1 PROM1 SMC2 CPQ ATP5MC2 LDB3 ATP5MJ NUSAP1 FGA MMP8 SAMD4A SCRG1 PRKD3 TIMP4 FGFR3 MSLN PCDH9 KCNJ16 CSPG5 S100A12 TFPI GTF3A ALDH1A1 RFC5
SLC1A1 ANXA3 SPOCK1 NUDT11 KLK5 BCAT1 NEK2 LGSN TIMM22 CKAP4 PAQR3 FKBP11 RPN2 LY75 DTNA IRS2 CHP1 CXCL5 IQGAP2 HMMR CNIH1 SCG5 BAALC QPCT STC2
CLGN EFHC2 TNNT1 NIBAN1 PXDN TFPI2 USP10 LY6H ROBO1 F5 CXCL8 PTBP2 NUP58 FCN1 LRP4 SAXO6 LECT2 MYH10 TM4SF4 SLC25A6 ETNK1 FABP6 PRPF19 CACNA1D CYP4F3
APOB ELOVL5 NLRP2 SCGB2A1 ART3 PCDH8 PAPPA FAM169A ACSBG1 LEPR GABRA5 CRIP1 WASF1 RPS4Y1 NKX2-2 ANXA6 TMEM47 ADAMTS3 ELK3 PLSCR1 SIKE1 S100A9 GCHFR CAMP BACH2
LACTB2 DNAJC9 EFCAB11 POSTN LRIG1 MRM3 C1orf54 HHEX AQP4 AOX1 AQP1 CDH2 OLFM4 POLE3 GPX7 PDLIM5 ALCAM FHIT NR1H4 KCNK3 ANO10 ZNF423 PTP4A1 TTBK2 ZNF184
ARMCX1 CST3 TM4SF20 SPATS2 CDKN3 NSL1 LINC00339 EDN3 TCF4 HIRA SLC2A5 KIF14 BCL11B FBXO5 MMP16 LGALSL POU4F1 PBLD ARHGAP6 F2RL1 SULT2A1 STAG3L4 LGI1 UTP20 ADAT1
ELF1 DKK4 CKS1B ATRAID GJA1 DSC2 TKTL1 SEPTIN9 CDC42 PRIM1 CREB5 EN1 LMO3 TNFAIP8 NRN1 DIO1 HAND2-AS1 ZMYM5 PITX3 STEAP1 CDR2 GPC4 NAP1L2 MAGEA12

Decreased expression (250):
PTK2, TM9SF3, ZDHHC6, CXCL14, MET, PLS3, MYOF, CTNND1, PODXL, CADM1, AMDHD2, CLEC2B, H2AC6, SEPTIN10, SAMD9, BIK, TMEM176B, LPCAT1, SPATS2L, PDCD4, PDZK1IP1, LSM5, SLAMF7, SEMA3C, CLU,
NVL, AMIGO2, CEACAM7, SFRP4, JCHAIN, COL5A2, JAG1, PLAAT3, RBM34, C1QA, AIM2, KANK1, LUM, CDH1, GZMA, ASPH, HLA-DQA1, MBL2, GPRC5A, SLC7A5, TUBB2A, KLRK1, SH3BP4, OASL, CTBP2,
PLAAT4, AGRN, EHF, CXCL9, CLTB, GZMB, SOWAHC, SERPING1, PEG10, GBP2, STX1A, NR2F1, CEACAM1, RTP4, RSAD2, MXRA5, CDK18, ACSL5, S100A2, CRYBG3, TMEM176A, BTG2, PALLD, JMJD6, C2,
C3AR1, PHLDA2, ADIRF, NDRG1, GAB2, TYMP, GALNT10, LGALS4, GPR107, TTC39A, RALB, KRT18, EMP1, BIRC7, APOL6, TBC1D8, PLXNB2, H2BC5, WARS1, SMS, ST3GAL1, PBX3, SMPD1, DSP, NEDD4L,
SLC39A8, CHMP6, OSBPL3, GBA1LP, PLXNC1, TNFRSF14, PYCARD, DAB2, ADCY7, IFIT3, GBP1, GPNMB, PGGHG, SLC16A6, CD248, C1S, PRKAR2B, SIRT3, LGALS3BP, GPX1, MXI1, SOX9, PDGFD, TOR4A, PFKFB3,
NUDT4, CCR5, B3GNT3, CAPG, MGLL, KCNAB2, EZR, TSPAN4, DDA1, CHST15, TXN, CAPRIN1, LAMP5, DUSP5, ZNF586, SGMS1, FOSB, TP53I3, TOB1, SCGN, RGS5, FOXF1, HSPB8, HACD2, CAMK2N1,
CASP7, DEFB1, JAG2, RIN2, ESRP2, PNPLA6, LILRB4, H1-2, CXCL12, LY96, ENG, TMEM164, CASP1, TMEM14A, CXCL10, RNF19B, RAB20, CFB, PGPEP1, NKG7, C1QB, MKNK1, LMNA, ELN, PHLDA1,
TSPAN8, MKRN1, STK17A, MVP, NADSYN1, CTSC, AOC1, HERC1, MICAL1, C3, LILRB1, SERPINA5, AVL9, NAV2, CIZ1, TCTA, NCOA2, TUBB3, DEGS1, UBE2S, SPATA20, NELL1, FKBP9, SEMA3B, SEMA4D,
TOX3, MAD1L1, CDC42BPB, ADCY9, BPGM, MCOLN1, EAF2, LILRA4, SHTN1, ABLIM1, IFI35, CDHR5, INSR, SOX13, CTIF, DOCK9, VASH1, KRT14, THBD, DDC, RRP12, ITGAX, ZNF185, PWWP3A, ITGB1,
BCAR3, DLGAP4, FBLN1, CXCL11, PDGFRB, CBX1, BLNK, TCF3, BAHCC1, ACTN4, NPEPL1, TPD52, GDF15, LILRB3, CD8A, ID1, RNASET2, PPL, CNOT3, TRPV2, GIPC1, OLFML2B, DKFZP586I1420, ANOS1, STAB1

Link: https://ncbi.nlm.nih.gov/gene/140883
